Screen: Cell-essential genes in BC-3C
Species: Homo sapiens
Database: BioGRID ORCS
Description: To identify gene hits at an FDR < 0.05, ORCS estimated FDRs for the CERES Avana dataset using customized gold-standard positive and negative sets of genes. The custom positive set included genes essential in at least 90% of cell lines in both the CERES Avana dataset (PMID:29083409) and the 10 lines included in Bertomeu et al. (PMID:29038160). The custom negative set included genes essential in zero cell lines from one of the two datasets and in <=10% of the other dataset.
Cells: BC-3C (Urinary Bladder Cancer Cell Line)
Setup: Timecourse, 21 Days
Phenotype: cell proliferation
Library: Avana (CRISPRn, knockout, Cas9)
Format: Pool, negative selection
Genes scored: 17670
Analysis: CERES
Hit criterion: Score.2 (FDR) < 0.05
Study: Meyers RM (2017), PMID 29083409

Hits (2066):
RAN, SNRPD1, CCT3, SARS1, YARS1, CDC123, SS18L2, PSMB3, PSMA6, BUB3, FARSB, ETF1, CHEK1, POLR3A, AIRIM, POLR2J, VPS25, ATP6V1F, WDR43, DBR1, SNRNP200, MYC, YRDC, RRM2, MASTL,
RPL12, TBC1D3C, EEF2, WEE1, TRMT112, SBDS, PHF5A, RPL37, PSMD14, PSMA2, EIF2S1, PAFAH1B1, UTP4, POLR2I, PRPF19, ANKLE2, DONSON, RPL23, ATP6V0C, POLR1C, RPS20, LTO1, SNRPF, TARS1, CDK7,
CHAF1B, SMU1, KPNB1, SPC24, PSMA1, HNRNPK, RUVBL1, POLR2B, TXNL4A, POLR2E, PSMD7, KIF11, PFDN2, WDR82, MED8, RPS13, DYNLRB1, SNRPB, UTP15, PSMB5, DTYMK, POLR2L, DPAGT1, GINS2, PRELID1,
SNRPA1, CCT4, SF3A1, SF1, ZPR1, RUVBL2, PDRG1, CDC45, MED30, ESPL1, PSMA5, EIF2B3, RPP21, CLTC, ATP6V1B2, PSMA3, TRNT1, LSM2, XPO1, SF3B4, NEDD1, DDX49, DDB1, CDC16, POLR2A,
RPS11, CARS1, NIP7, SAE1, FAU, RPS16, SRSF2, RPL11, USP36, DHX37, RFC2, RPL18, RPL8, MTREX, LUC7L3, RPS29, PCNA, NCAPG, ZMAT2, RPL27, NUDT21, COPG1, PUF60, CDK1, MIS18A,
ALG11, CDC23, TRIAP1, COPB1, UBL5, RACK1, GUK1, POLR3H, RPLP2, EIF3A, SYS1, SNRPE, SF3B3, OSGEP, RRM1, FBL, EXOSC8, LYRM4, RPL4, PPWD1, KARS1, MAK16, RCC1, XAB2, TOP2A,
INTS11, RPS9, PSMB6, UBTF, PRPF8, RPL14, DDX56, RPLP0, CLNS1A, RPL18A, MTOR, RNGTT, RPS6, ATP6V0B, POP5, PELP1, PRC1, YKT6, SDE2, BUD23, DNAJC17, NSF, DHDDS, PDCD2, CNOT3,
SOD1, PWP2, ARIH1, PSMC5, MCM7, GPN1, POLE, RPL9, MTBP, CHMP6, PPP1R12A, SUPT6H, NCBP2, BIRC5, WDR18, BUD31, ECT2, DDX55, RPS3, TCP1, PRPF31, CKAP5, ARL2, SFPQ, ELP6,
POLR3B, CIAO1, TIMM10, TRRAP, SSU72, NARS1, LONP1, NELFB, SNRNP25, RSL24D1, ATP6V1G1, ATP2A2, SNAPC5, VCP, POLR2D, SRSF7, POLR3K, RABGGTB, GEMIN5, SRBD1, RPL17, SEC61A1, TAMM41, RABGGTA, PSMB4,
POLR1A, GTF2A2, EIF3B, CDC27, SF3B1, RPS27A, SNRPD2, POLD3, NDC80, CPSF1, RPL7, EIF1AD, RPS17, LRR1, AARS1, WBP11, HSPA9, HYOU1, RPS25, GGPS1, ACTR2, SRSF3, RPA1, USP5, RBM22,
ELL, CHMP2A, NUP85, SNU13, PLK1, RAD9A, DDX10, CENPN, MCM6, NOP58, KRR1, PRPF6, MSTO1, RRP12, RPL5, U2AF2, PSMA4, GPN3, CDC20, RPL19, SF3B5, HAUS5, ISCU, CDCA8, SBNO1,
NOC4L, SCAP, DTL, PRMT1, DHX33, MED26, RPL24, COPB2, ELP5, TUBGCP2, MVK, TRAPPC3, ACTL6A, SNAPC1, RNPC3, COPS6, ECD, METTL16, RPS19, TRAPPC1, MCM2, NEDD8, IMP4, CRKL, PSMD6,
MCM5, USPL1, CIAO3, RPS15A, NOC3L, SF3A2, TTC27, NUP43, EIF3G, TIMELESS, GSPT1, MED1, RPL32, RPL26, AK6, NOL10, RPL10A, RFC3, GRB2, GPN2, ANAPC4, GTF2B, COPA, GINS1, BUB1B,
PDCD11, HINFP, NUF2, WDR74, RBM14, DDX54, SART3, POLR2C, PSMD3, TAF6, TBC1D3H, SPOUT1, HAUS1, PRPF38A, RAE1, RACGAP1, QARS1, EXOSC10, SEH1L, WDR77, RPS18, VMA22, HEATR1, PRIM1, HDAC3,
CENPK, RBM25, NFS1, RPAIN, YPEL5, LSM8, ANAPC11, NMD3, TSR1, SNAP23, GARS1, EIF2B2, BANF1, RPE, EIF4A3, THOC7, WDR7, DDX47, WNK1, EIF3I, ABCE1, YJU2, ATP1A1, H3C15, MED11,
RPL38, DDX41, KIF23, CNIH4, CDC5L, AURKB, MMS22L, LSM7, UFM1, NAA50, RSL1D1, RPS28, DUT, COPS5, RPL27A, URB1, GTPBP4, ANAPC2, RPA3, ITGAV, WDR75, SNRPG, EIF4A1, ITGB5, COPS3,
ATP6V1A, PPP2R1A, NUP133, NUS1, YARS2, PMPCA, MED4, XRCC6, DHX15, RPS24, RPS8, INTS9, ALG1, EPRS1, MDN1, DAD1, ELP3, PSMA7, UTP20, DCTN5, TBCB, NUP205, ERH, PSMG4, CRCP,
U2AF1, SEC13, MED17, DHX8, PHB1, EXOSC4, TINF2, VARS1, TUBB, NACA, SF3B2, NRBP1, TANGO6, CTDP1, RPL37A, GEMIN6, EIF3CL, MED22, HARS1, PSMD4, KTI12, PKMYT1, AFG2B, CHERP, SRP54,
INTS1, FCF1, RPL31, RPAP1, SYMPK, HMGCS1, RAC1, TOMM22, CENPW, RPL3, IMP3, WDR55, NAT10, HSPE1, DYNC1I2, CCT2, ZNHIT2, CFAP298, RBM8A, RPS14, WDR5, ELP2, SLC7A6OS, SNRNP27, PRELID3B,
OIP5, PCBP2, SMC2, SNRPC, TRAPPC11, NUTF2, RPP40, PMPCB, LETM1, HNRNPH1, NAA15, PFDN6, GAPDH, NOP56, SRP14, BMS1, HSPA5, CPSF4, METTL1, DYNC1H1, TRAPPC4, NOP9, CHMP3, MRPL33, WDR3,
POLE2, UBA5, CPSF3, MLST8, RNMT, RMP64, ARMC7, PRMT5, ZNF830, RPS7, DDX42, TAF1C, BRF2, RPL7A, NVL, EIF5, SNRNP35, IARS2, RPN1, CHCHD4, PIK3C3, PIK3CA, VPS33A, PAK1IP1, PSMC3,
DNAAF10, RAD21, MARS1, URM1, TXN, CWC22, SSRP1, ILF3, RPL23A, AP2M1, PHB2, SHQ1, PPA1, WARS1, VPS18, RPP30, NOP2, CDC7, CHMP4B, DPH3, RFT1, DNM2, GTF3A, RPP14, PSMD13,
NOP16, SACM1L, RTCB, VPS41, LSM6, CDC6, SNAPC2, EXOSC5, COPZ1, INTS4, POLR2H, URI1, UBE2M, MED6, TFRC, PSMB2, DMAP1, BYSL, NPLOC4, POLR1H, ST20-MTHFS, WDR24, IARS1, TONSL, RPS3A,
DDX18, POLR1B, EFTUD2, RPS23, FOXD4, ISY1, POLR2G, ELOB, ACTB, CLP1, NOP10, EEF1A1, RPTOR, RBM19, CDK9, ORC6, TMA16, MAT2A, VPS28, EEF1G, PSMD11, PFDN1, TICRR, TAF5, MED9,
COPS4, SRP72, NCBP1, CCND1, MARS2, CAPZB, CTCF, CPSF2, PSMD1, ALG2, SF3A3, UBA2, NCKAP1, MCM4, CENATAC, EXOSC2, PMF1, MMS19, SUPV3L1, NHP2, GTF3C6, NIFK, PRPF38B, TUBG1, TNPO3,
GPS1, SNW1, RICTOR, RFC5, PYROXD1, RRS1, NRF1, GMPPB, ATP5ME, WDR12, NOP14, GET3, NCAPD2, CDIPT, ERCC2, TTC4, SMC4, IK, GINS4, EIF3E, RPL13, LSM3, INTS3, CCNA2, MED28,
TMEM258, SPC25, SUPT5H, MNAT1, EIF3D, TRAPPC8, ACTR8, AFG3L2, RAD17, PPAN, COPS8, GTF2H4, COG3, RPS12, GNB1L, RBBP5, CCNH, DDOST, TBCD, TRAPPC5, EFL1, NOB1, SNAPC3, LRRC37A3, RPL35,
DDX23, CTR9, RPL6, MCM3, VPS51, DHPS, CTU2, ICE2, ILF2, TBCA, VMA12, PPP1R8, PDAP1, MTPAP, LSG1, HSPD1, CSE1L, GINS3, ATP5F1D, HNRNPL, TERF2, CRNKL1, EIF4G2, SNF8, PPP4C,
UBA3, RPL15, TOE1, DARS1, PGS1, EAF1, RPS5, SAP30BP, MRPL21, EXOSC6, PPP1R10, CDCA5, PPP1R11, RANGAP1, TOMM40, SLU7, TP63, PSMC6, POLR2K, INCENP, SEC61G, RRN3, PSMD2, NSA2, SRFBP1,
ARF4, CCT8, FAM25G, ELP1, TOP3A, DCTN6, RAB6A, HNRNPU, SRSF1, NAPG, PTPN23, OSTC, RPS15, XRN2, SF3B6, SRRM1, PKM, INTS5, RBBP4, GNL3, BCAR1, POLD1, PLK4, MAD2L1, MPHOSPH10,
SYF2, UTP18, THG1L, DDX20, UQCRH, EIF4E, PPP1R7, TSG101, CDT1, RBMXL1, DCTN2, EIF2B1, MAD2L2, TARDBP, SGO1, PSMC1, RBM28, TAF2, CCT5, ZBTB11, WDR70, PSMC2, SMN2, AP2S1, NLE1,
RAB7A, NUP93, EBNA1BP2, ZMAT5, ALG14, CDC73, GTF2E1, TTI1, TUT1, ATP5F1B, ATP5MF, EIF1, UPF1, CCT6A, SNRNP70, ZC3H8, SNRPD3, UTP3, CENPA, ARPC4, NOL9, METTL14, RPA2, TSEN54, ZNF207,
UBR4, MRPS21, PES1, DDX11, TPR, AQR, POLR3F, TXNL4B, ATR, WDHD1, ALYREF, C1D, CHAF1A, MED10, PAM16, NSMCE1, RPLP1, GTF3C2, RIOK2, TKT, MRPL57, VPS29, MED7, NHLRC2, HJURP,
SMG6, MED18, VPS13D, SKA3, CDC37, POLR1F, MRPL10, PSMB7, CSNK2B, ARCN1, RPL28, LSM5, SPCS3, XRCC5, H2BC11, SMC3, MOCS3, CINP, PCID2, NXF1, SAP18, LTV1, STX5, USP37, SART1,
RPL36, PCBP1, PPIL4, POP1, MBTPS1, SLC25A3, ACTR10, NAPA, DIS3, EIF2B4, MFAP1, MIOS, BANP, ZCRB1, CMTR1, SLC35B1, ZNF559, GMPS, ALDOA, POTEG, RPN2, INTS14, DDX24, VRK1, TSPYL5,
FBXO5, ANAPC1, AHCTF1, RIOK1, BUB1, NAE1, PFN1, PREB, CHORDC1, PABPN1, HNRNPM, RARS1, RRP1, THOC1, IPO13, SMG5, HYPK, MYBBP1A, UBE2N, LARS1, TOP1, TIPIN, PRPF40A, EXOSC9, ADAT2,
NELFA, NCAPH, SNUPN, POLA2, PSMG3, BRF1, KIF18A, RPS2, SENP6, LSM4, ZBTB35, SASS6, LSM11, TCOF1, NOM1, GTF2E2, IFITM3, TUBGCP3, TLN1, CDK11A, PHAX, MRPL12, DOHH, VPS35, NCAPD3,
ATF4, GOSR2, UROD, MIS12, CSTF3, ATP6V1E1, AFG2A, COPE, OST4, EIF4G1, POLD2, WDR26, MAEA, DDX21, NOL6, 729574, PMVK, MVD, HSPE1-MOB4, EIF3F, ELAC2, POLR1E, STX18, CHD4, PNPT1,
UBE2I, CMIP, TAF1B, VHL, TUBA1C, EIF6, TBCC, CACTIN, EEF2KMT, EXOSC1, POP7, PSMD12, TRIP13, SMC6, POP4, MRPL43, SMG1, DNAJC11, NUDC, RPAP3, PPARGC1B, IMPDH2, RBM17, MED19, CDK6,
POLR2F, OR4F4, GTF3C5, CHMP5, TUBGCP4, SKP1, NCAPG2, TEN1, AURKA, RABIF, RPL34, PGAM1, PLRG1, POLR3C, CSTF1, EIF3M, BRIX1, ANKRD49, PCF11, PRPF3, RRP15, RPF2, RPAP2, HGS, VMP1,
SMARCB1, HAUS3, GTF2H1, CEBPZ, TOPBP1, EXOC3, NUBP2, VIRMA, UBA52, PELO, CEP131, CHMP7, TTK, KRI1, RBBP6, CIAO2B, XPO5, DHFR, RBM39, RBM48, SON, SNRPB2, ZNHIT3, ATRIP, DOLK,
TOMM20, CUL1, UPF2, GNL2, NUBP1, SNAPC4, ELMO2, GET1, PWP1, KIN, ARFRP1, NAA20, MFN2, SNRNP40, EMC7, THOC5, GTF2H2C, TGS1, JAZF1, PRDM10, NFYB, KAT8, SCFD1, SRP68, SRRT,
KRABD5, GEMIN4, SEM1, ACTR1A, NFE2L2, SKIC8, USP8, COPS2, DENR, RIC1, PNO1, HUS1, ANAPC5, DNAJC8, U2SURP, ANLN, ABCF1, LAMTOR4, FARSA, METAP2, COASY, RPS27, RPF1, MRPS24, SRP9,
SNIP1, MRPL4, RAB10, SPCS2, GJA3, NPAT, ALG8, YAE1, HNRNPC, GRWD1, NFYC, SPDL1, PSMC4, PAXBP1, NUP98, CEP43, THAP1, EIF3H, PSMD8, HSP90B1, PPP1R2, OTOP1, ORC1, MED25, KIF20A,
UBC, TAF8, AAMP, CYCS, POLR3E, GRPEL1, LAMTOR3, PTPMT1, UBAP1, IPO11, C19orf25, ESF1, COG2, SLC25A26, TICAM2, MRPS23, SUPT16H, ZFP36L1, UFL1, TAF7, HARS2, MEPCE, HMGN2, NAA25, RHEB,
NOL7, ERCC3, ADAT3, RBM42, TPT1, TARS2, TTF2, ATP5F1A, NUP62, NDE1, LAMTOR2, SLC1A5, ANAPC10, RNF4, TMED7, ESS2, HAMP, THOC3, UBE2H, PTAR1, TBL3, PI4KB, PCYT1A, MICOS10, ZNF236,
DOLPP1, IPO7, MRPL18, NDOR1, DDX51, DDX1, C9orf78, HAUS4, RPL17-C18orf32, RPIA, IPO9, NOL12, TNNT2, EP400, SLBP, PFDN5, MRPL27, ACLY, GOLGA6A, PRPF4, AKIRIN2, NSMCE3, NUP160, SLC2A1, NELFCD,
NUCB1, LARS2, TSEN2, PPP1R15B, RBBP8, NUP107, OR5K2, NUP155, CHMP1A, FMC1-LUC7L2, ATP6V1D, DDX59, TRIT1, H3-3A, NUP88, RPL7L1, MIS18BP1, LSM10, FLII, RRP7A, CUL3, SDC1, MRPS14, ACTR6, BNIP1,
TPRKB, NUDCD3, UBE2L3, MRPL36, TRAIP, OR1J1, UTP23, RCL1, ORC5, VPS54, CHCHD1, NOL11, ARPC3, PTPN11, SKP2, ANKRD11, MCM3AP, TSC22D2, NKAPD1, DNM1L, SPRTN, VEZT, CENPC, SRSF11, PAF1,
UFD1, NRDE2, RBAK-RBAKDN, ATP6V1C1, ZNF574, ATP5F1E, MRPL53, ICE1, BCL2L1, MRPL38, GOLGA8K, EIF2B5, ZNF254, SARS2, FAM86B1, EIF4B, ZW10, KRTAP5-7, VPS52, TUBGCP5, H3C13, BUD13, FEN1, OR7D4, RGPD6,
TFB2M, MRPS22, DCTN3, CCNK, DSN1, SFSWAP, YEATS2, ARPC2, TPI1, MYO1H, GEMIN7, RNPS1, NBAS, TTI2, CAB39, CDC42, HEMK2, BORA, KAT5, FNTB, PTCD3, GTF2A1, SMNDC1, HMGCR, NOC2L,
GFM1, STRIP1, MRPL39, STRAP, PDCD6IP, CMPK1, TYMS, ZC3H18, CDC40, UGP2, EXOSC7, HOXD13, WDR4, UTP6, STT3A, TIMM9, MED20, UTP25, CUL2, AARS2, TAF10, HAUS6, FDXR, TMED2, ZCCHC9,
POLR3D, ATP5PB, INTS13, CCDC174, NCAPH2, MRPL49, HSCB, TELO2, COX17, PSMG2, NUCLEOLIN, COG1, UTP11, CCDC86, MRTO4, ADSL, EIF5A, VARS2, RMI1, BRD4, ELOVL1, DYNC1LI2, BRK1, SURF6, TTC1,
PPA2, EIF5B, RPP38, GGTLC2, NDUFS5, HSD17B12, HIRA, UFC1, SLC39A7, UNC50, DDX39B, MED21, COX7C, TRMT5, ETFB, DIMT1, IFITM2, PIK3R4, STN1, BARD1, EPN3, EARS2, GTF3C1, KANSL1, FARS2,
NSMCE2, MRPS35, RPSA, CRLS1, MRPL55, INTS2, RARS2, OR2T3, WAC, CPSF6, STRN, TAF1D, RPL30, SCD, FXN, PSME1, MRPS6, RRP9, PPY, SOD2, TBC1D3B, MRPS16, MRPL41, NBPF11, NUP54,
GAK, RPL41, PABPC1, QRSL1, SUGP1, MRPL45, SLC39A5, FIP1L1, MAPKAP1, RTRAF, RTTN, GAR1, ARGLU1, RTF2, SRP19, DR1, PTPA, GBF1, USP39, LRPPRC, INS, CTU1, PARN, NUP214, GTF2H2,
USP7, ARID3A, POU5F1B, GTF2F2, ZNG1B, ZNF492, OR1D2, LCE1C, PPP1CB, RINT1, NBPF3, PTPN1, VPS45, KANSL3, TPX2, SEC62, AHCY, ARRB1, DCTN4, UNC45A, MRPL16, CXXC1, PPIL2, H2BC13, PXN,
PPP6C, PI4KA, TSEN34, ZNF622, YBX1, ATP6V1H, AGAP6, CAP1, UQCRFS1, PISD, VPS37A, PPRC1, POLRMT, MRPS11, ALG6, PLA2G10, PDCL, PARS2, CNOT1, CWC27, TMED8, RTF1, C19orf53, INTS7, MRPL15,
ZBTB17, BRCA1, COA7, ROMO1, EXOC1, CIT, MCMBP, NDUFA11, DLG1, NSUN4, ZSCAN20, ZFP69B, DNLZ, WDR1, CLSPN, NAA35, ARHGEF7, SDAD1, COX5A, PPIL1, MRPS12, PPP2CA, ENO1, BLTP2, DYNLL1,
PGD, MTG2, EMC1, MRPS34, MIMS1, GALP, ZNF407, TRMT6, TRMT61A, ODR4, YEATS4, NDUFB4, LENG8, GTF3C4, URB2, ILK, IFT70A, CYC1, BOP1, RCC1L, GPR61, MRPL34, MRPL17, RBSN, COG5,
GABPA, CDK12, ALG1L1P, GFER, GPHRA, NOLC1, CEP192, KRT10, NBEAL1, COQ2, BDP1, GTF2F1, BCLAF1, DCPS, MAGOH, WDR33, WDR59, PDPK1, CDK2, MRPS9, MRPL32, CTPS1, ZC3H10, SRF, SSB,
METAP1, MTRNR2L1, GTF3C3, SRPRA, TRA2B, ACTR3, TWNK, FAM32A, SPDYE2, UFSP2, CENPH, TSLIG3B, PLEKHG3, KDM4A, CD2BP2, WSCD2, RFC4, BTF3L4, GTF2H3, CENPT, SCAF1, KCMF1, NOTCH2NLA, MYADM, TIMM29,
DHX16, KATNB1, KLHL11, DAP3, AIDA, ZFP90, PSD4, CCDC59, ZNF676, PRAMEF6, RPL29, CHGA, LURAP1L, ASB4, COQ4, H2BC6, ANAPC13, LIMS1, FTSJ3, KPNA6, TP53RK, NOP53, LOC7795, SSR2, PTK2,
RPS21, KIF14, SEC63, NCOA4, DNAJA3, TSLIG1, DDX27, COP1, NPM1, MRPS7, WWTR1, SPDYE1, PCSK9, SETD1A, MRPL20, PABPN1L, AATF, CCNB1, FGF10, NR2C2AP, WDR46, SETD1B, PDCD6, ACTG1, DPY30,
PSMB1, H2BC4, RAD51, SLC35G6, DBF4, CLASRP, ZWINT, EXOC4, MRPL24, DCTN1, SRPRB, EWSR1, HCRTR1, ZNF442, TUBB8, TBCE, NUP58, UQCRC2, DICER1, MRPS27, PNN, OPA1, ANKRD20A2P, HAUS8, TRPV3,
SUCO, INTS8, EXOC7, ING3, AQP7, ATP6V0D1, TSFM, RAD1, WDR25, IYD, WBP1L, SMC5, TUBGCP6, MRPS26, ABT1, SRC, HMGA1, CNOT9, SNRNP48, AKT1, CENPP, PRAMEF17, ORC3, MRPS5, SLC7A5,
DDX5, TIMM44, GON4L, ITGB7, SDHD, POGZ, TIMM23, TMED10, NDUFB3, UXS1, MRPL3, XRN1, BTF3, PMM2, NPB, ZNHIT6, CTC1, RNF123, C1QTNF4, ETAA1, SSBP3, ZNF382, MRPL2, TUBB4B, DET1,
ACTR1B, OR8D1, CFD, RAB18, PRRC2A, MRPL22, EMC3, YTHDC1, DROSHA, DNTTIP2, NFRKB, DDX19B, CIAPIN1, DPY19L2, DDX46, PYM1, MRPL14, SLC7A8, RNF8, CMKLR1, EGFR, PPIE, ARID1A, NOL8, MRPL13,
AURKAIP1, DHX36, PNKP, DHFR2, SNRPA, UBE2C, MRPL35, H2AC13, ST20, PTCD1, BET1, TAPT1, VPS39, POLG2, DPH6, PPIAL4D, CEP85, MANF, CYFIP1, PLEKHN1, NDUFAF7, CSH2, CWF19L2, NDUFB7, STIL,
MST1, ALG5, WDTC1, NSL1, LCN10, NAF1, PHF12, NASP, ARPC4-TTLL3, CENPE, ZNF687, ISG20L2, DPF2, SSBP1, OLFML3, GLE1, H2AC4, ACIN1, RRAGC, EEF1B2, NDUFAB1, SPATA31A6, PC, ASS1, YY1,
FOXC2, VAC14, NDUFAF8, MRPL9, SMARCE1, OR2M3, SMARCA5, SARNP, CFL1, MRPS18A, COX15, TFIP11, TIMM13, BCS1L, LRRC37B, SAMM50, EIF1B, NAA40, RPS19BP1, MRPL28, DNAJC13, CERS2, ARGFX, NDUFS1, RBM33,
CACNB3, TUBA3D, KRTAP4-2, AGAP5, TUBA1B, FERMT2, KCNC3, ZRANB2, MRPL51, TBP, EXOC8, TEKT2, AP1M1, FAM222A, PDZK1IP1, RAB35, ZNG1E, NDUFA8, HAPLN2, EIF3J, TERF1, HSPA14, CENPS, KXD1, TIMCC,
ZSWIM8, AGBL4, GANAB, SLC3A2, MED24, ZNF468, SUPT4H1, RANBP2, INO80B, OR1E2, MRPS25, CCDC43, EPC2, OR51E1, UQCRC1, ATP5F1C, MYBL2, NPHS1, TACC3, VPS16, INTS15, FOXL2, ALX3, CFLAR, UBXN4,
RBM18, SYT1, TAMALIN, MSL1, ZNF284, MRPL54, C1orf216, TMSB10, TMX2, EXOSC3, PRKRA, UQCRQ, PPIAL4G, PPP2R3C, SPNS1, NDUFAF3, C1QBP, ENTPD2, PFDN4, CCDC144A, SMUG1, MGAT1, NUMA1, SEPSECS, RAD51D,
TEAD3, POLR1G, NDUFS8, NDUFA2, TUBA1A, UCHL5, PDE4DIP, INTS10, GSDMA, ANAPC15, GLMN, ABCG1, ARMH1, MRPS18B, COX11, OR4F21, PDCD7, FIS1, COX19, MTRNR2L8, CLDN19, CCT7, GOLGA6L1, SIN3A, MCRS1,
TEPSIN, PPAN-P2RY11, MED27, H2BC14, LIN9, RPRD1B, CADM4, SUMO2, TIPARP, CNN2, ADNP, BRAP, FAM229A, MOG, KLF7, LRRC15, VPS26A, TRPM7, ACTR5, E4F1, TUBB3, TFDP1, GOLGA6L10, RPL36AL, TEX10,
COX5B, THOC6, ABHD17A, SDHAF2, RANBP3, MKNK1, ISCA2, NUP35, H2AC20, MED16, COG4, LIN54, TAF1A, RRP36, TIMM22, DDX19A, MRPS31, KLC2, IDI2, CBX1, DNAJB6, ESPN, NDUFA6, CCNL1, SRRM4,
RUMY2, ARL4D, PCNX3, HMGB1, DEF8, TMEM184A, MRPL23, SLC38A7, TOR2A, MED31, FBLIM1, ERVW-1, MRE11, INO80, ELP4, DNAJC9, ABI1, NDUFB9, POT1, PPP1CA, PDCD5, ZNF317, MAP2K7, RPS10, RPL13A,
HOXA13, TUSC3, KRTAP4-7, DIDO1, DEK, PSMG1, RNF40, ANXA9, UQCC2, CRIPTO, GOLGA8N, SETD5, TWF1, OR2T5, OR1J4, WDR93, NDUFB8, C1QTNF1, XYLT2, SEPHS1, OR2T4, PRORP, UBE4B, TPP2, VCL,
STON1-GTF2A1L, ZNF763, USP17L12, ANKRD36, ACACA, B3GNT4, MRPL46, TUBD1, MRPS2, CHTF8, AAAS, NOPCHAP1, MRPS10, OR2T29, PET117, AMD1, SDHC, MRPL48, CRACD, CCDC144NL, OR7A17, STARD7, PEF1, NELFE, CD244,
PIGV, MICOS13, PABIR1, CPAP, NPEPPS, CCDC137, STAT5A, TFAP4, RIF1, COX6C, COG7, MRGBP, EML2-AS1, SEC16A, ESRRA, SRRM2, NUP153, NUFIP1, ATIC, DOCK5, PPIA, NDUFB10, FRG2, OR7A10, BSND,
DHX9, EIPR1, TRNP1, PPP4R2, TEDC1, GPAT2, CA5A, GPR179, THAP12, CFAP20, SLC4A5, METTL3, RGPD2, RAC3, SP2, PDK2, SLC25A25, TBC1D28, TBL1XR1, SRCAP, RPUSD4, TRNAU1AP, COG8, RNF14, ZC3H11A,
ZNF692, HLA-C, OSBP, SUGT1, ELOA3BP, PRPF18, EEFSEC, SINHCAF, FDPS, COA6, RPUSD3, FOXK1, ATXN10, C3orf38, NGDN, TEAD4
